Set: CPC006 RMUGS 6H-zm 336372-102.71
Species: Homo sapiens
Database: Enrichr library LINCS L1000 Chem Pert
Set type: genes differentially expressed after treatment with a drug or compound
Resource: https://clue.io/

Up-regulated or higher (50):
- ARID5B (AT-rich interaction domain 5B)
- NR0B2 (nuclear receptor subfamily 0 group B member 2)
- CNOT8 (CCR4-NOT transcription complex subunit 8)
- ALG12 (ALG12 alpha-1,6-mannosyltransferase)
- IL16 (interleukin 16)
- CD84 (CD84 molecule)
- TAF1A (TATA-box binding protein associated factor, RNA polymerase I subunit A)
- NR0B1 (nuclear receptor subfamily 0 group B member 1)
- PNP (purine nucleoside phosphorylase)
- RRP12 (ribosomal RNA processing 12 homolog)
- ARHGAP25 (Rho GTPase activating protein 25)
- ALDH1A3 (aldehyde dehydrogenase 1 family member A3)
- KNOP1 (lysine rich nucleolar protein 1)
- CD4 (CD4 molecule)
- RETREG2 (reticulophagy regulator family member 2)
- HDAC6 (histone deacetylase 6)
- MELK (maternal embryonic leucine zipper kinase)
- COL2A1 (collagen type II alpha 1 chain)
- HOMER2 (homer scaffold protein 2)
- DBH (dopamine beta-hydroxylase)
- CD44 (CD44 molecule (IN blood group))
- UBE2C (ubiquitin conjugating enzyme E2 C)
- CHD7 (chromodomain helicase DNA binding protein 7)
- HNRNPA3 (heterogeneous nuclear ribonucleoprotein A3)
- ADH5 (alcohol dehydrogenase 5 (class III), chi polypeptide)
- STX1A (syntaxin 1A)
- CA4 (carbonic anhydrase 4)
- DPY19L2P2 (DPY19L2 pseudogene 2)
- FAM234B (family with sequence similarity 234 member B)
- RAD50 (RAD50 double strand break repair protein)
- CTNNA1 (catenin alpha 1)
- PHGDH (phosphoglycerate dehydrogenase)
- DDX28 (DEAD-box helicase 28)
- ACAD8 (acyl-CoA dehydrogenase family member 8)
- CLEC1B (C-type lectin domain family 1 member B)
- ITGA2B (integrin subunit alpha 2b)
- CDC27 (cell division cycle 27)
- LAMA2 (laminin subunit alpha 2)
- ASRGL1 (asparaginase and isoaspartyl peptidase 1)
- GPX1 (glutathione peroxidase 1)
- GFRA3 (GDNF family receptor alpha 3)
- H2BC4 (H2B clustered histone 4)
- REX1BD (required for excision 1-B domain containing)
- ADRA1A (adrenoceptor alpha 1A)
- ELF5 (E74 like ETS transcription factor 5)
- AASS (aminoadipate-semialdehyde synthase)
- KIF18B (kinesin family member 18B)
- UBQLN2 (ubiquilin 2)
- ATXN10 (ataxin 10)
- AURKA (aurora kinase A)

Down-regulated or lower (42):
IMPG1, IRF1, NPR2, NQO2, RPA1, GORASP2, POLD4, TNFRSF21, PVR, ANO2, IGHM, ABHD2, CADM4, DUSP1, AKAP13, PVALB, DOK4, DOCK6, DTNA, ASGR1, TUBB6, CLINT1, HAVCR1, ATP2A3, ARHGAP35,
ANO1, INTS9, BATF, PPP1R14B, COX7B, EDNRB, ELOC, RECK, SUB1, ALG8, COX7A2, NPEPL1, FRZB, HMBS, ATP2B3, ATRX, GPRASP3
